CPC013 HA1E 6H-np-006304-10.0
Homo sapiens, Enrichr library LINCS L1000 Chem Pert

Set type: genes differentially expressed after treatment with a drug or compound
Resource: https://clue.io/

Up-regulated or higher (74):
ADGRL4, AGER, AHCYL2, ALDH3A2, ALOX5AP, ASAP2, ASRGL1, BAZ2A, BMP15, C2CD5, CAPRIN1, COCH, CSGALNACT2, CTSS, CTTN, CUL9, DCAF11, DICER1, DR1, DTNA, DUSP6, DVL1, FOXF1, GAPDH, GJB3,
GNA15, GRK6, HAVCR1, HSP90B1, HSPG2, HTR3A, HUNK, HUS1, ICAM2, IL22RA1, INTS9, KAT6B, KAT8, KCNMA1, KDM3A, KDM5B, LDLRAP1, LSM14A, MAB21L1, MAN2B1, MFNG, NCK1, NCR1, NOX4, NPM1,
NPM3, NR4A2, NSUN6, PATJ, PBX1, PIH1D1, PLEKHH3, PMEPA1, POLR2I, PPFIBP2, PPIA, PPP1R13L, PRAMEF11, PRKCI, PRNP, PSG1, PTPRC, RFC2, RTN3, TALDO1, TAOK2, TCP10L3, ZNF329, ZNF492

Down-regulated or lower (63):
AAGAB, ABCA5, ABCA6, ACSBG1, ADAMTS2, ADD3, ADM, ADSL, AIMP2, ALDH3B1, AP4E1, APBB2, APOC4, AQP1, ARL3, ARMH3, ASGR2, ATP2A3, ATP2C1, B3GALT2, B4GALT3, BABAM2, BAIAP3, BEND5, BRCA2,
BTC, BUB1, C9, CACNB1, CAMKK2, CCL18, CD84, CENPM, CEP83, CHI3L1, CIB2, CNTFR, CPNE6, CRB1, CYP1A1, CYP2A7, DHRS12, DYNLL1, ESS2, ETHE1, FN1, FOS, GABRR2, GCAT, GGA1,
GNA11, GRB10, GYPA, IL13RA1, MAPKAPK2, PPP2R5D, RAB27A, RNH1, SH3BP5, SNHG20, TJP1, TOP2A, UBE3C
